Organism: Rattus norvegicus
Source: Enrichr library DrugMatrix
Set type: genes differentially expressed in rat or human cells and tissues after a compound
Resource: https://ntp.niehs.nih.gov/drugmatrix/

Up-regulated or higher (372):
Abcb11, Abcc2, Acaa1b, Acaa2, Acadl, Acads, Acsl1, Acta2, Adhfe1, Adra2b, Adtrp, Agt, Ak3, Akr1a1, Akr1d1, Akr7a3, Alad, Alas1, Ang, Apcs, Apoa1, Apoa2, Apoo, Arg1, Asgr1,
Atosa, Atp5f1c, Atp5f1d, Atp5mc1, Atp5pb, Atp5po, Atp6v0b, Atp6v1c1, Atp6v1f, Avpr1a, Azgp1, Babam2, Bckdhb, Bola1, Bsg, C1qa, C1qb, C4bpb, C9, Ca5a, Calm2, Cavin3, Cbs, Ccl22, Ccl6,
Cd14, Cd3d, Cd63, Cd74, Cdc42, Cdh1, Cdh17, Cebpa, Cela1, CES5, Cfi, Cfl1, Chchd3, Cideb, Cisd1, Cisd3, Cldn3, Clec4f, Clu, Cmpk1, Comt, Cops6, Cox7b, Cpn1, Cpq,
Cpt1a, Creg1, Csrp1, Ctbp1, Cth, Ctsc, Ctsd, Ctsh, Ctss, Cuta, Cxxc5, Cyb5a, Cycs, Cyp1a2, Cyp2c11, Cyp2c22, Cyp2c6, Cyp3a23-3a1, Cyp4f6, Cyp51, Dazap1, Dcxr, Decr1, Depp1, Desi2,
Dmgdh, Dnajc3, Dusp11, Dusp3, Ebp, Ebpl, Echs1, Eef1g, Eef2, Eif2s2, Emc3, Enpp2, Epcam, Ephx1, Erp29, Esd, Etfb, Ethe1, Exosc4, Exosc5, F5, Fabp1, Fabp7, Fads1, Fads2,
Fah, Fahd1, Fam162a, Fbp1, Fcgrt, Fgb, Fh, Fkbp11, Fmc1, Fth1, G6pc1, Galnt11, Gamt, Gch1, Gckr, Gclm, Gemin6, Gjb1, Gmppa, Grhpr, Grpel1, Gsta2, Gstm1, Gsta3, Hacd2, Hacl1,
Hadh, Hmgb1, Hmgcs1, Hmgn1, Hsd17b2, Hsd3b7, Hspb8, Hspe1, Icam1, Idi1, Itih3, Kansl2, Kdelr2, Klf9, Kynu, Lamp1, Lamp2, Lamtor1, Lamtor2, Lcat, Ldha, Lipc, LOC100125365, LOC366772, Lrp11,
Lrpprc, Manf, Map2k5, Marchf6, Masp2, Mat1a, Mbl1, Mgmt, Mgst1, Micos10, Mpc1, Mpst, Mrnip, Mrpl11, Mrpl14, Mrpl17, Mrpl32, Mrpl43, Mrpl53, Mrps23, Mrps35, Msmo1, Mtch2, Mtss1, Mxd4,
Myd88, Myh9, Ndufa3, Ndufa5, Ndufb10, Ndufb5, Ndufb8, Ndufs2, Ndufs7, Ndufv2, Nfe2l2, Nfib, Nit1, Nit2, Nme2, Nme3, Npm1, Nqo1, Nr0b2, Nt5e, Nudt7, Orm1, Osgin1, Ostf1, Otc,
Papolb, Pdia3, Pdia4, Pdk1, Pfdn1, Pfdn2, Pgam1, Pgls, Pgrmc1, Plaat3, Plau, Pold4, Ppif, Ppp2r1b, Prdx1, Prdx2, Prdx4, Prkd3, Proc, Psma1, Psma2, Psma4, Psma5, Psma6, Psmb2,
Psmb3, Psmb7, Psmb9, Psmc1, Psmc4, Psmc5, Psmd2, Psme1, Psme2, Ptgr1, Pth2r, Pts, Puf60, Pxmp2, Pxmp4, Qprt, Rab11a, Rab29, Rack1, Ran, Rcbtb2, Reep6, Rex1bd, Rexo4, RGD1564906,
RGD1565157, Rida, Rmdn3, Rmi1, Rnaset2, Rnf5, Rnls, Rpl10, Rpl10a, Rpl18, Rpl29, Rpl32, Rpl39, Rpl6, Rpp14, Rps10, Rps11, Rps17, Rps19, Rps20, Rps3a, Rpsa, Rraga, RT1-Da, Samm50,
Sdf4, Sdhd, Sec11a, Secisbp2l, Selenow, Serpina10, Serping1, Sigmar1, Slc22a1, Slc22a18, Slc22a7, Slc25a20, Slc25a3, Slc27a2, Slc2a2, Slc37a4, Slc39a8, Slc40a1, Slc7a7, Slc7a9, Smim14, Smim26, Smim7, Smpd1, Snrnp25,
Snrpel1, Sod1, Sod2, Spp2, Ssr2, Ssr3, Stap2, Stard10, Stbd1, Stradb, Sub1, SULT1C1, Sult1e1, Swi5, Tarbp2, Tfam, Timm13, Timm23, Timm8a1, Tm4sf4, Tmbim6, Tmed2, Tmem176a, Tmem205, Tmem53,
Tmem97, Tpsb2, Tpt1, Trappc6a, Trir, Tsku, Tst, Tubb4b, Tusc3, Txn1, Ube2l6, Ugdh, Ugt2b15, Vdac2, Vdac3, Vkorc1, Vps29, Vtn, Wbp1l, Wbp2, Zfp36l1

Down-regulated or lower (228):
Aadac, Aadat, Abcc6, Abtb2, Acadvl, Acox1, Acox2, Acsl4, Acy1, Acyp1, Adh1c, Adi1, Adora3, Ahcy, Akr1c14, Alas2, Alb, Aldh3a2, Aldh6a1, Amacr, Amfr, Apoa5, Apoc1, Apoe, Aqp5,
Arf4, Arhgef28, Asb8, Asic3, Tat, Atp13a1, Atp5f1a, Atp5mc3, Atp5mf, Atp6ap2, Baat, Banf1, C1h11orf58, C3, C4bpa, C5l1, Ca3, Capn15, Ccdc126, Ccz1, Cdo1, Chmp5, Chst10, Clpx, Col18a1,
Cope, Cops9, Cox18, Cp, Cxcl12, Cyp2a2, Cyp2f4, Cyp2u1, Dapk1, Ddx42, Dhrs1, Dhrs3, Dpyd, Dstn, Dusp2, Eci3, Eef1b2, Eif4g2, Ephx2, Faap24, Fahd2a, Fbxo9, Fbxw5, Fetub, Foxa3,
Fst, Ftcd, Gars1, Gbe1, Gc, Gclc, Ghdc, Gldc, Glod5, Gls2, Glul, Glyatl2, Gnb1, Gnmt, Gstt3, Gucy1b2, Haao, Hao2, Havcr1, Hmga2, Hnrnpk, Hnrnpm, Hp, Hpn, Hrg,
HSD3B, Hspa5, Ibsp, Inhbe, Itga7, Itih4, Jade1, Jkamp, Kcna2, Pnp, Klkb1, Kmt2b, Kti12, Lage3, Ldhal1, LOC120101643, Mag, Marveld1, Mat2b, Med1, Med11, Mgat3, Mmp2, Mpdu1, Mrps5,
Mrps7, Mtarc2, Naxe, Ndufb11, Nlgn2, Npc2, Nptxr, Nr1h4, Nrep, Numb, Pabir1, Pacc1, Pah, Papss1, Pck1, Pdrg1, Pecr, Perp, Pgap6, Phb2, Pigr, Pitpnb, Pkig, Pklr, Plbd2,
Pon1, Pon2, Popdc2, Ppa1, Ppp1r3c, Ppp2cb, Pqbp1, Prelid1, Prkci, Prodh2, Prph, Ptcd3, Pyroxd2, Rad23b, Rars2, Rbbp7, Rbm8a, Rbp1, Rdh16, Retsat, Rnase4, Rnf139, Rpl12, Rps15, Rrp7a,
Sap18, Sar1b, Sars1, Scn4a, Selenof, Selenoh, Selenop, Serp1, Serpina3c, Serpina3n, Serpind1, Sert1, Shmt2, Slc10a1, Slc19a2, Smad5, Snw1, Sorbs1, Sptbn1, Srd5a1, St3gal6, Stac3, Stat3, Stmp1, Sult1a1,
Sult2a1, Supt16h, Tacr1, Tars1, Tcp1, Tln2, Tmed10, Tmed7, Tmem167b, Tollip, Trappc12, Tsc22d1, Ttc19, Tuba1b, Txnip, Ufsp2, Ugp2, Upb1, Uqcrh, Urah, Uso1, Vps51, Vrk3, Ywhag, Zfand6,
Zfhx4, Zfp354a, Zfp469

Gene set: Promethazine-113 mg/kg in Saline-Rat-Liver-1d
